Organism: Rattus norvegicus
Source: Enrichr library TG GATES 2020
Set type: genes differentially expressed in rat or human cells and tissues after a compound
Resource: https://toxico.nibiohn.go.jp/english/

Genes (2781):
Sez6, Ldhd, Rhobtb3, Kynu, Comtd1, Spink1, Ppox, Nol10, Prrg4, LILRB4A, Lysmd2, Echdc3, Elf1, Ctps1, S100a4, Nr1h4, Gpld1, Plin2, Unk, Tyw1, Rab11fip4, Utp3, Tmem109, Phyhd1, Il33,
Oaz2, Tmem11, Rab24, Akr7a3, Cdc42ep5, Ccl9, Hdac6, Gtse1, Eif1a, Adora1, Ubqln4, Nr1d1, C1h11orf24, Zfp518a, Mrps9, Tmem50b, Pkp2, Mak16, Rcc2, Nrg1, Mrps18b, Tmem68, Dut, Sh3pxd2b, Npdc1,
Igfals, Xpot, Flna, Cldn10, Pbx1, Rassf1, Plek2, Polr1b, Rpa2, Grhl1, Pals2, Phkb, Paox, Faap20, Lancl1, Gng12, Mtfmt, Jarid2, Ptpn12, Zfp830, Ifit2, Slc2a6, Cinp, Raph1, Riok1, Sulf2,
Hdac11, Acbd3, Phldb3, Phf23, Slc17a1, Ifgga2l1, Lto1, Slc25a48, Smpdl3a, Fabp4, Rcbtb1, Inhbb, Ezh1, Mat1a, Gcsh, Vangl1, Fgf21, Slc25a20, Nmral1, Mat2a, Ubl3, Snx16, Arl4a, Birc2, Mdm4,
Macir, Herc6, Igip, Nat8, Eci1, Nectin2, Cygb, Slc4a7, Larp1, INF2Q, Setd7, Plgrkt, Hopx, Cyp2f4, Abcc5, Rngtt, Macrod1, Agxt2, Nudt12, Ptgr3, Dennd5a, Pigz, Arhgef19, Gmcl1, MINUTE,
Mtfp1, Guk1, Nrbp2, Mbd2, Nudt14, Hnrnpf, Srsf1, Eif2ak2, Slc22a23, Aebp2, Polr1g, Pyroxd2, Mab21l3, Ipo5, Ablim3, Nop58, Paqr4, Atxn2, Tcaim, Rab7b, Capg, Fam76a, Tab3, Thnsl2, Arfgap3,
Slfn3, Ihh, Tnfrsf21, Tcerg1, Tc2n, Ptpro, Inhba, EIF3J1, Trafd1, Bnip2, Nol8, Ankh, Ccl26, Prim2, Iqgap3, Atxn7l1, Zfyve27, Eif2ak3, Ece1, Rexo2, Rab38, Btbd3, Mthfsd, Slc3a2, Il10rb,
Cmas, Ppara, Wars1, Gss, Glipr1, Hibch, Slc8b1, Maf1, Pnkd, Zfp385b, Plin3, Pigu, Casp4, Nt5dc1, Ralbp1, Mink1, Exosc5, Ybx3, Lgmn, Acox2, Mex3c, Exosc1, Prkaa1, Afp, Aldh9a1,
Acsf2, Slc20a1, Pi4kb, Yy1, Pex3, Ppp1r12a, Vcan, Fkbp1a, Sds, Mettl3, Ssc4d, Mrpl47, Cpt1a, Cby1, Nol9, Il1r1, Tma16, Palm2akap2, Atp6v1b2, Mocs2, Sestd1, Dhfr, Kpnb1, Iftap, Tmem218,
Wdr43, Ift57, Cyp2j4, Adprs, Nudt9, Rbm34, Uros, Tollip, Prkab1, Cd320, Nif3l1, Sv2b, Dnajc2, Avpr1a, Dnajc9, Ier5, Lyz2, Ing1, Clec7a, Adgre5, Kcnj8, Ccnb1, Large1, Pes1, Mdh1,
LOC102549726, Mtfr1l, Nags, Ncdn, Nfkb2, Stn1, Smyd5, Phlda3, Sertad1, Ndst1, Actr1b, Paip2b, Copz2, Umps, Ccdc86, Pradc1, Gucy2c, Csnk2a2, Tnfaip1, Dbndd2, Vmp1, Ctf1, Paxbp1, Cxcl16, Slc16a12,
Mmgt2, Usf3, Abhd14b, Scarb2, Smim19, Khk, Hgh1, Hsp90ab1, Ccdc120, Lgals8, Gtpbp4, B4galt6, Suox, Tuba4a, Ro60, Nfkb1, Fads2, Mettl16, Arid5a, Atad2, Irgm2, Pnrc1, Pcca, Akr1c1, Tmem43,
Fam20c, Fam114a1, LOC100910545, Ttpal, Tfe3, Midn, Lin52, Aimp2, Irs2, Traf6, Ddx39a, Id2, Usp25, Hyi, Kif21a, Mcee, Slc68a1, Secisbp2l, Insig1, Cast, Atf3, Rcc1l, Lypd8l1, Prmt2, Ca2,
Esam, Ube2b, RT1-S3, Hnrnpdl, Tmem150a, Slc6a13, Adhfe1, Ntpcr, Wdtc1, Hamp, Tubb2a, Noc2l, Mex3d, Wdr46, LOC120093628, Gmnn, Pcmtd1, Mdn1, Adora2b, Acad11, Nusap1, Ugt2b34, Akr1c3, Gatm, Get4,
Rufy1, Ift46, Gstp1, Btd, Cxcl1, Dhcr7, Tmem120b, Stard13, Prmt3, Ero1a, Cep15, Ccl6, Hlcs, Nkain1, Fzd1, Cyp2u1, Plekha1, Cpped1, Cald1, Arpc5, Igf2bp3, Gstm4, Tbccd1, Slc25a42, Klc1,
Fgr, Taf1d, Cd99l2, Prorp, Lrrfip1, Dctn4, Mrpl2, Bcar1, GM20498, Ptprd, Fam13a, Smap2, Shcbp1, Dnajc12, Slc19a2, Spart, Reep6, Lratd2, Ppt2, Gbp2, Onecut1, Appl1, Trim32, Trim59, Nle1,
Trmt10a, Aarsd1, Spata7, Nectin3, Cyp3a18, Bysl, Mpdz, Irak2, Abcb6, Mmp24, Pxdc1, Arhgef2, Stra6l, Lcn2, Ano9, Gemin6, LOC684841, Mrpl34, Golt1b, Hacd3, Aox1, Eva1c, Med15, Cdadc1, Hjv,
Abca5, Slc44a4, Ypel2, AK3L2-PS, Psmc6, Epha2, Crym, Smc6, Pls3, Smoc1, L3hypdh, Slc25a10, Fbxw9, Thoc6, Bcat1, Zfp280d, Golph3, Gpr68, Tmem53, Adh7, Zfp639, Fabp12, Tasor, Arl15, Mtmr10,
Coro1a, Nfil3, Phgdh, Ago1, Lin7a, Aqp11, Coq9, Cnppd1, Ift140, Btbd10, Polr3d, Ppfibp2, Rnf11l2, Phtf1, Slc12a2, Jak2, Naprt, Slc17a2, Fzr1, Abcb1a, Pou6f1, Mapre1, Bdh2, Mccc1, Srsf11,
Iyd, Ttc38, Procr, Slc25a11, Cyp4f4, Mideas, Slc17a3, Prkdc, Ttpa, Rdh10, Tlcd4, Otud4, Zfp420, Akr1c19, Cfhr4, Timp3, Cebpz, Slc25a16, Gclm, Slc25a33, Tns2, Akap8l, Pcf11, Kras, Gjb1,
Kdr, Rex1bd, Ppp1r11, Lrrc8e, Akr1e2, Ifit3, Mad1l1, Hagh, Hnrnpm, Atraid, Pus3, Slc22a25, Slc16a6, Cxcl13, Rbm19, Pus1, Oxsm, Atosb, Zmym1, Rab5a, C5h1orf210, Oaf, Kiaa1191, Trmt10b, Senp7,
Ndrg2, Lmtk2, Cenpm, Polr3k, Slc25a24, Dusp18, Gas6, GM50478, Jpt1, Cdk20, Utp4, Lzts3, Rufy3, METTL7A1, Rtn4rl1, Pus7l, Hnrnpd, Apaf1, Slc10a3, Carm1, Eps15, Rapgef2, Rsad2, Iqgap2, Zcchc7,
Dao, Aoc1, Irak1bp1, Daxx, Wnk1, Extl1, Nnt, Csad, TPRGL, IFI211, Foxa1, Rassf4, Lrp6, Fcnb, Lamc1, Bspry, Tmod1, Snrpf, Ubtd2, Slc17a4, Lurap1l, Brd4, Bcl10, BCL2A1A, Akap1, Slc49a4,
Rab32, Sphk2, Slc35b2, Bkgd, Ncoa1, Pycr3, Irak3, Ctsl, Donson, Smad5, Ttc8, Eci3, Mvp, Nox4, Arhgef26, Phlda2, Ca3, Slc60a2a, Agtr1a, Fam117b, Tceal9, Anxa2, Glyat, Laptm5, Sccpdh,
Sdsl, Anxa5, Cdc20, Ankrd44, Rnh1, Crnkl1, Tkfc, Nr2c2ap, Stbd1, Dusp10, Rpl12, Thrb, Acvr1, Soat1, Clpx, Sult1e1, Cyb561d1, Ddi2, Asph, Pcnx1, Ccdc125, Vasp, Tifa, Nt5e, Slc30a1,
Abl2, Spg21, Wdr48, Ivd, Noct, Adnp2, Gas5, Tbc1d14, Hnrnpll, Tmcc1, Tlcd3a, Zfp770, Pgrmc2, Tmcc3, Itgax, S100a11, Homer3, Gtpbp2, Tnn, Zfand2a, Reps1, Abhd14a, Rnf141, Fam220a, Cxxc5,
C1h19orf12, Spa17, Ssr3, Ralgps2, Ctdsp1, Ecd, Ube2n, Rbbp8, Orm1, Txndc12, Slc46a3, Nr2f2, Ankrd12, Steap4, Tat, Timm29, Magi3, Eif3b, RPL31-PS25, Eva1a, Anapc16, Tmem185b, Naa20, App, Serpina7,
Ppp1r14a, Serpina3n, Trim35, Hcfc2, Snrpd3, Tnfaip2, Shmt1, Ppp2ca, C2cd5, Apex1, Furin, Ywhaz, Tbc1d9, Sdc2, Arrdc4, Pacsin3, Tnfrsf1b, Gnai3, Dars2, Sidt1, Nqo2, Slc40a1, Fzd6, Prkaa2, Appbp2,
Stard4, Lrtm2, Abtb1, Lrat, Nup54, Hck, Glrx, Eps8l2, Pcyox1, Cdyl2, Wdr11, Polr3g, Rab40b, Mtmr4, Gsta4, Tmem106c, Cdc42se1, Zfp36l1, Eif4ebp1, Tasor2, Klf11, Gars1, Dcxr, Cgnl1, Ocln,
U2af1l4, Reps2, Rassf8, Lrrc28, Zc3h13, Rtn4, Dixdc1, Cldnd1, Nufip2, Vwa8, P4ha1, Ss18, Hs1bp3, Fgl2, Rnf103, Lcmt1, Dync1h1, Timcc, Slco2b1, Adi1, Hgd, Plek, LOC100912002, Pck1, Ehd4,
Cyp2a1, Apbb1ip, Rab34, Med10, Aqp9, Calm1, Gtf2i, Slc7a1, Pde3b, Ube2c, Hykk, TCPM1, Topbp1, Sumf1, DENN2B, Snx10, Jund, Prelid2, Rnd1, Nfib, Acy3, Fcer1g, Lgr4, Nr5a2, Sema3c,
Dlgap4, Psd4, Ces1e, Yars1, Rhobtb1, Chd9, Tcirg1, Pafah1b2, Fcgr3a, Ttyh3, Ppp2r5a, Lrp11, Snap23, Pdcl3, Hgs, Slc6a9, Igsf6, Slk, Emc9, Camta1, Nr3c1, Macrod2, Sema4g, Snapc3, Snx7,
Foxo1, Cipc, Tspan2, Lrig3, Hao1, Irf9, Tmem41b, Creg1, Otud7b, Arf2, Pik3c2g, Eef1g, Sars1, Ptpn11, Prr5, Mkks, Fam89b, Enpp4, Trim5, Myc, Aida, Fbxo27, Hnrnph1, Pdk4, Asl,
Bcas3, Acbd5, Stx3, Hcls1, Arhgap24, Pdk2, LOC102550246, Eppk1, LOC501038, Trappc6a, Pfdn4, Adgrv1, Fgfr1op2, Ppm1k, Plcb1, Cdk2, Bop1, Ltap1, Aadat, Ppan, Pld1, Pex10, Clcf1, Adgra3, Ccdc112,
Rcn2, Kctd13, Bhmt2, Tyw3, Mapkapk3, Aldh1a1, Slc29a1, Serpinb9, Cyp2t1, Fmc1, Rt1-ec2, Gadd45a, Ist1, Ciao2a, Clic1, Ugcg, Zfp36l2, Dot1l, Utp18, Armc10, Cep120, Scyl3, Hspb8, Thbd, Ehd1,
Tmx1, Gpatch11, Pno1, Rbm39, Vps13b, Znrf3, Ppp1r9b, Rif1, Gls, Gls2, Rps6ka5, RGD1564480, Nceh1, Runx1, Bmp2k, Fosl2, Cdk10, Rac1, Acsl1, Ccl7, Ahnak, Cth, Esrrg, Rffl, Cd200r1l, GM13377,
Egr2, Sdr42e1, Mdfic, Ripk3, Crip1, Nr1i3, Tom1l2, Aadac, Cstb, Cpn1, Eef1e1, A1cf, Dcaf8, Rab12, Hint3, Pdcd4, Crebrf, Ldhb, Racgap1, Fxyd1, Mia3, Tsr1, S100pbp, Eif1ad, Crim1,
Nip7, Sdcbp2, Smim8, Vps26a, Slc13a4, Klrg1, Dpagt1, Cyp7a1, Plpp3, Itgb1bp1, Gpatch4, Ruvbl2, Plpp5, Fam3c, Actg1, Ghrl, Trip6, Nrep, Btbd2, Tnk2, Rlf, Slc16a7, Rhob, Glrx3, Vxn,
Grb10, Zfp513, Cwc22, Dlg3, Lmna, Trappc11, Ptpn1, Cebpg, Dimt1, Xylb, Ube2f, Coro1c, Gpr108, Cnih4, Heatr1, Rbpms, Pim3, Tnfrsf11b, Nop16, Fbxo33, Selenbp1, Slc2a5, Irf1, Immp1l, Ca5a,
Mtrr, Map2k6, Lysmd4, Inmt, Luc7l2, Bmf, Fbxl5, Nmnat3, Cgn, Sult1c2a, Golm1, Chsy1, Wdr75, Abtb3, Ca8, Flvcr2, Rab5b, Rnf111, Slc7a5, Fastkd2, Sfxn5, Cyp2e1, Etfrf1, Mto1, Hebp1,
Litaf, Pak1ip1, Homer1, Mtus1, Rtp3, Lclat1, Chn2, Srd5a3, B4galt1, Chek1, Prmt2ip, Hacl1, Gne, Zfp933, Ptafr, Adamtsl4, Sh3bp5l, Dync2i1, Anxa7, Filip1l, Mrps2, Podxl, Rmdn2, Hnrnpu, Cdkn3,
Clec2d2l2, Ctdspl, Pink1, Gmfb, Inhbe, Sack1h, Fmo4, Atg101, Agmat, Auh, Twf1, Tbc1d2, Tbl2, DYNLT1A, Sec14l2, Junb, Cdkn1a, Syncrip, Nat8f4, Per2, Pknox1, Csrp2, Ccn2, S1pr1, Hrk, Jade1,
Rcor3, Fbxl14, Isoc1, Onecut2, Clcn5, Qdpr, Tdg, Mrpl49, Rig1, Zbtb18, Rcbtb2, Sdc4, Ube2z, Gstcd, P2ry2, Wwp1, Cenpk, Sel1l, Dnaaf5, Fkbp11, Myrf, Pth1r, Fn3krp, Tsc22d3, Tpbg,
Zfyve21, Nr1h3, Vldlr, Alpl, Mpst, Fdxr, Nelfcd, Zkscan5, Stat3, Hspa14, Ift27, Plekhh1, Pdcd2, Med9, Acsl4, Polg2, Wsb1, Gca, Crot, Cyb5r3, Cebpd, Acss2, Optn, Ipo7, Slc25a12,
Creb5, Dhtkd1, Tpr, Adgrl2, Cisd2, S100a9, Fn3k, Adipor2, Slc6a12, Fabp5, Sord, Cdr2, Nup153, Gar1, Rab11fip1, Sp140, Kin, Utp14a, C9h2orf69, Pip4k2b, Asgr2, Rala, Cep70, S100a10, Ifi35,
Nupr1, Ddt, Ywhag, Cdv3, Cd93, Det1, Atp6v1a, Vasn, Tmem150c, Kbtbd4, B3galnt1, Slc33a2, Sanbr, Dennd2d, Tbcel, Ppp2r2d, Cdkl5, Impdh2, Ddit3, Tp53inp2, Ctps2, Atf4, Zfp955a, Spata24, Pla1a,
Dio1, Scrn2, Enoph1, Sptbn1, Micall1, Slc43a1, Sox11, Dgcr8, Ccrl2, Eif3c, Kif3a, Cars2, Gnb1, Scly, Cmpk2, Gucy1a1, Tinagl1, Pkig, Papss2, Gchfr, Lima1, Pcdh18, Pbx2, CGCT, Rrp7a,
Sh3glb1, Kat5, Tbcc, Fam98a, Adh4, Cyp39a1, Nedd4l, Kank1, Ei24, Maged1, Mospd3, Mbd1, Ttc36, Cblc, Cd86, Med7, C1h19orf48, Phaf1, Lyst, Dync1li2, Dnajb5, Stac3, Ca7, Cd53, Slc22a8,
Tspyl4, Frk, Osgin1, Itgb1, Dnlz, Rbms1, Rras, Tmem63a, Trmt61a, Suco, Rad51b, Ipo11, Aspg, Ndufb10, Kank2, Mif4gd, Kyat3, Slc31a2, Bag2, Reep4, Mphosph8, Nxt2, Spsb1, Galnt11, LOC120102855,
Osgin2, Ccm2, Veph1, Lonp2, B3gnt2, Gsdmd, Kif11, Unc5b, Hltf, Ift43, Galt, Fbxo9, Exph5, Dhrs3, Slc66a2, Kif26b, Actr2-ps1, Leng1, Rapgef4, Cav2, Grem2, Atp11c, Pfkfb3, Nprl2, Mylk,
Lrrc59, LOC102546784, Prr13, Hsd17b2, Pde5a, Flii, Cmc2, Ptbp1, Rab11fip5, Bpnt1, Armc6, Siae, Poc1b, Bcl3, Pogk, Nup205, Cog8, Ripk2, Nek6, Epb41l1, Capn2, Ube2g2, GM9833, Il1b, Lrp3,
Brix1, Pclaf, Ndrg3, Irf6, Lbp, Ehhadh, Tm2d2, Rbm47, Myo5a, Ehmt2, Cyb561, Blcap, Stat5b, Hdac2, Icam1, Ldb1, Jun, Hycc2, Rrp1, Shtn1, Rap1b, Nap1l1, Ftsj3, Rabgap1, Tk1, Akr1c12,
Nfia, Cirbp, Cdyl, Ero1b, Tpcn1, Trib3, Pggt1b, Net1, Dcaf11, Cln8, Lims1, Edem2, Arhgap11a, Tesk2, Gcdh, Smad4, Prmt7, Polr3e, Nucleolin, Itpr1, Wdr3, Hspb6, Arhgef11, Casp2, Sri,
Eef2k, Narf, Xpo6, Frmpd4, Ppp1r15a, Eif2s2, Fbxo46, Sec22a, Tshz1, Evi5, Klkb1, Nhsl3, Col12a1, Anp32b, Slc25a13, Map3k8, Ugp2, Mapk6, Ddah1, Tppp, Tubb6, Cptp, Elovl1, Slc22a7, Cttn,
Frmd6, Twnk, Kctd10, Acss3, Cacul1, Wrnip1, Gstm3, Rhog, Rangap1, Smlr1, Khdrbs3, Enpp1, Sgms2, Ulk1, Cxcl12, Slc10a1, Itpkc, Cnot11, Fbxo32, Bet1l, Tbc1d1, Pdgfa, Rbl2, Ang, Enpp2,
Glce, Mmaa, C5h1orf50, Manba, Sgms1, Inhbc, Kdm6b, Epc1, Eif2b3, Csgalnact2, AKR7A5, Tp53inp1, C2cd2l, Tagln2, Pprc1, Fbxo34, Abcd1, S100a8, C7h8orf33, Aldh4a1, Ccar1, Cavin3, Patl1, Tnfsf13, Prmt5,
Hexim1, Tmed5, Fbxo21, C2h4orf33, Hspbap1, Srsf2, Pdzph1, Rab11a, Srfbp1, Abce1, Slc23a2, Rnase4, Cyb5b, Xpo1, Sh3bp5, Tcea3, Ppp4r2, Agps, Tacc2, Klhl2, Hsd17b10, Shoc2, Gna12, Nars1, Ugt2b34l1,
Lap3, Ceacam1, Eif6, Akap17a, Iffo2, Osbpl11, Trmt2a, Egr1, Pdp1, Slc25a29, Mtmr12, Cgref1, Idh2, C5ar1, Urad, Grb14, Acp2, Kiaa0319l, Mphosph6, Txndc11, Sik2, Znrd2, Rrp8, Pdxp, Gpr146,
Basp1, Rnls, Selenop, Stk10, C18h18orf54, Utp20, LOC102550606, Ptms, Cog4, Fig4, Dcp1b, Kifc2, Tfdp2, Kif16b, Coasy, Uhrf2, Acbd4, Fbxo8, Cdip1, Ferry3, Agap3, Hsdl1, Haao, Ifngr2, Sptan1,
Cystm1, Arhgap17, Abcc8, Cnksr3, Rhbdf1, Sys1, Helz2, Ccdc28b, Snrpb2, Pik3r2, Maff, Nnmt, Hddc3, Luc7l1, Lman2l, Spag9, Idh1, Arhgap12, Cox16, Ppp1r13b, Dbp, Pard3, Pank1, Neu2, Nmrk1,
Polr1e, Bche, Rnf26, Klf5, Zfp655, Hnf4a, Baat, Slc41a3, Yipf1, Cnnm3, Dusp22, Smg5, B4galt5, Cyp8b1, Ipo4, Nudt6, Impact, Aldh3a2, Tp53rkb, Rfc4, Amacr, Prune2, Pwp2, Gtf2h4, Xpo7,
Acot9, Esyt2, LOC100365089, Dhrs13, Rgs2, Mapk3, Trim36, Lmo7, Crebzf, Fam117a, Atf5, Fam107b, Abitram, Itga6, Esyt1, Nopchap1, Ndufa8, Tap1, Dyrk2, Eml4, Rad17, Dennd2a, Akap13, Ampd2, Higd1a,
Morf4l2, Sun1, Ppp2cb, Srpk1, Atrx, Zfp236, Trappc9, Adh1-ps1, Ch25h, Rpl7l1, Mmgt1, Gstt2, Aen, Msrb2, Aktip, Magee1, Pa2g4, Htatip2, Eif2s1, Rab23, Cyp4f6, Dspp, Gstm7, Trib1, Armcx3,
Crybg3, Mttp, Scrn3, Naa60, Ddc, Desi2, Slc22a30, Rreb1, Mrps21, Cyp4a1, Phc2, Atg9a, Ccdc66, Fnta, Herpud1, Tmt1b, Sebox, Xiap, Cflar, Ezr, Dtnb, Glyctk, N4bp1, Mbnl1, Igsf8,
Gosr1, Coxfa4l3, Lcmt2, Sdcbp, Vill, Ptprc, Ptprz1, Tsen15, LOC100912093, Cotl1, Zdhhc23, Pdcd6, Inpp1, Trak1, Pald1, Nsun2, Zfp148, Arf6, Ndc1, Morc3, LOC102552369, Llgl2, Cab39, Ect2, Washc3,
Fkbp5, Aff1, Lect2, Josd2, Ak4, Otub2, Ankrd46, Tlr2, Proser2, Ptgr1, Insig2, Elk4, Ubr1, Btg3, Clu, Sirt3, Plce1, Kif20a, Mllt3, Tti1, Dusp5, Mybl1, Vezt, Tspan12, Lias,
Nifk, Tbc1d31, Anks4b, Trib2, Napsa, Snrpd1, Acer2, Slc33a1, Ncoa5, Jam2, Gpat4, Zbtb21, Sdc1, Trappc12, Paqr7, Ifrd2, Acacb, Metrnl, Snx11, Smn1, Ibtk, Slc37a4, Ctsc, Dffa, Ppp1r15b,
Ccng1, Ackr3, LOC102546572, Cacna1d, LOC102554026, Zfp697, Nr4a1, Ptprk, Rae1, Aff4, Srxn1, Fitm2, Elovl5, Vps9d1, Mrpl4, Suds3, Oser1, C2cd2, Zc2hc1a, Ak6, Slc2a9, Cdk17, Slc39a6, Nucb2, Wee1,
Cyp4f17, Tspan33, Zyg11b, Prkd3, Rai14, Timp1, Cobl, Dync1i2, Dsc2, Abca8a, Paqr9, Cdkl2, Stk17b, Cdk2ap2, Taf4b, Actc1, Vhl, Steap3, Pard6b, Sorbs1, Adgrf5, Heg1, Rpp38, Tbl3, Gpr155,
Smarca5, Prpsap1, Ccdc68, Epcam, Heatr6, Tmem9, Rnaseh2c, Ptbp3, Rbbp9, Tmem64, Sav1, Hacd1, Fbxo45, Tnrc6b, Grb7, Rpa1, Prr12, Mdp1, Lhpp, Fmo2, Gstt1, Trim47, Srgn, Nxt1, Dph3,
Hoga1, Rhbdd1, Ddx54, Igsf23, Rnd3, Gtf3a, Dcbld2, Bicd2, Plau, Abcc6, Islr, Tnfaip3, LOC102546432, Il7r, Zfhx4, Snrnp25, Bbs7, Slc25a32, Tafa4, Mindy3, LOC102554883, Lrp5, Abcg8, Rbks, Psmf1,
Aldh1l1, Polr1h, Alkbh1, Iqgap1, Cables1, Odf2, Gse1, Prc1, Hes6, Csnk1d, Rem2, Zfp94, Rfx5, Grhpr, Mettl14, Mnd1, Plekhb1, Siral2, Dpys, Lig3, Zbtb42, Mbl1, Dram1, Zcchc24, Wnt7a,
Slc26a1, Xpnpep2, Shank2, Socs5, Pbdc1, Plxnb2, Atxn1l, Plscr1, Usf2, Mtrf1, Scoc, Irx1, Enc1, Ccnyl1, Stard10, Etnk2, Noc4l, Sult1c3, LOC100912031, Nufip1, S100a16, Lasp1, Sorbs3, Cct5, Chac1,
Il1rn, Nrros, Zfp354a, Tpd52, Otud1, Cmbl, Tsc2, RT1-Ba, Ppl, Kpna4, Tsc22d2, Nop56, Rbl1, Nme3, Srsf6, Itgal, Snx21, Prkra, Ndrg1, RGD1559600, Erh, Sqstm1, Nmd3, Sqle, Utp15,
Cisd3, St3gal5, Elovl2, Phlpp1, Dkc1, Aspa, Ralb, Dpyd, Mrpl51, LOC100912151, Akap5, Ppat, Atrn, Arfrp1, Mboat1, Tpm3, Tgif1, Phlda1, Ccnd1, Paqr8, Slc35d2, Plekhf2, Polr1d, Nt5c3b, Hyal3,
Nolc1, Clic4, Rcn1, Synpo, Parp16, Foxa2, Chpf, Hnrnpa3, Cdk12, Slc25a51l1, Qtrt1, Ubr3, Oxr1, Cyrib, Tmem82, Ralgapa1, LOC102555928, Gatd3a, Nit2, Cc2d1b, Slbp, NAIP3, Utp25, Dtd2, Msantd4,
Btg2, Cap1, Mast2, Lyar, Cd63, S1pr2, LOC100911038, Stk40, Prodh1, Nfix, Alas1, Ccdc6, Abhd15, Ikbkb, Arap2, Nlk, Chka, Stard5, Ppp2r1b, Spin4, Cyp2d4, Rnf181, Fam222a, Grk5, Ech1,
Rab30, Ptpn2, Ldlrad4, Nop2, Tmbim7, Ddx6, Plk4, Sectm1b, Parp14, Rxrg, Card19, Eif1ax, Fhl2, Mrtfa, Pbxip1, Acot12, Meis1, Trim65, Cxcl10, Ndufaf4, Galm, Hectd2, Apbb2, Csrp1, Wbp1l,
Hpn, Taf1c, Ints4, Tmem171, Tob1, Tent4b, Ext1, Slc46a1, Hfe, Clybl, Ndufv3, Zfp202, Xylt2, Sult6b2, Uba6, Plekhf1, Thrsp, Mrps33, Fahd2a, Prkaca, Zer1, Zbtb5, Inip, Spata2L, Cks2,
Ppif, Ptpn23, Zyx, Abcg5, Cdc42bpb, Fchsd1, Fmo1, Gtf2f1, Nudt2, Lgals3, Cimap1b, Klf4, Rrp12, Arl8a, Rbfa, Ssx2ip, Rnf128, Dstl1, Enpp3, Nrf1, Tmem184c, Magix, Cdca8, Tex30, Tax1bp3,
Nhlrc2, Arih2, Uroc1, Cd276, Ticam1, St6galnac4, Pcmtd2, Ddb2, Psen1, Pkp4, Pdk1, Ugt2b1, Bdh1, Asrgl1, Plekhg3, Ptgr2, Mgst2, Spire1, Arl2bp, Setd4, Aldh1b1, Camsap2, LOC100912041, Tmem37, Anapc2,
Sult2a2, Qprt, Mrto4, Zfas1, Ssbp3, Slc1a4, Rfc2, Hyal2, Ndufc1, Sgpl1, LOC100910424, Tapt1, Lypla1, Aldh18a1, Slfn2, Naa40, Kif5b, Apoa4, Ltn1, Itpr2, Rpia, Crip2, Mccc2, F2rl1, Pkdcc,
Inava, Vsig10l, Rapgef5, Esd, Heatr4, Bcl11b, Deptor, Ankmy2, Frmd4b, Qsox2, Tamm41, Snapc1, Ifi44, Bet1, Eci2, Trappc14, Kng2, Kctd15, C8h11orf71, Smim24, Frg1, Polr1c, Shc4, Osbpl1a, C4bpb,
Ddx39b, Prkx, Parp12, Shpk, Alkbh2, Lcp1, Sash3, Mreg, Ywhah, Sike1, Pex16, Dpysl2, Pabpc1l2a, Thoc1, Psd3, Dtx2, Pygl, Tmlhe, Apon, Zfp395, Arhgap35, Nfe2, Slc15a3, Fchsd2, Cd83,
Fahd1, Aldoa, Ppp4r1, Plpp2, Hao2, Etfb, Hivep2, Id1, Glrx5, Abhd17a, Pgcka1, Fads1, Vps36, Bltp3a, Slc61a1, Gprc5c, Mapkap1, Arpp19, Stk16, Naga, LOC100911534, Asns, Rars1, Aamdc, Numb,
Cpsf2, LOC102555400, Sowahc, Pmepa1, Bfar, Acox3, Lrg1, Rpusd3, Exo5, Chmp1b, Piezo1, Gpr107, Fam43a, Pop7, Adra1b, Wdr74, Prickle1, Urgcp, Igfbp1, Pgm1, Kmo, Txnl4b, Il1r2, Fndc3b, Rhpn2,
Cyba, Chi3l1, Zwint, Zftraf1, Anxa1, Sparcl1, Ptrh2, Limk2, Tbl1xr1, Plec, Abca1, Ano7, Plaur, Bahd1, C5l1, Mier3, Hace1, Gpam, Trdmt1, Agfg2, Gale, Eola1, Trmt1, Ifrd1, Prrc2a,
Klf2, Hsf2, Tex10, Cdc42ep1, Arf4, 6430548M08Rikl, Nr0b2, Zbtb4, Zfr, Mast4, Arpc1b, Rogdi, Ptgfrn, Chd1, Il1a, Isca1, Tjp2, Slc31a1, Srsf5, Phtf2, Ganc, Fabp7, Akr1d1, Chic1, Iws1,
Creb3, Kctd11, Tsku, Plpbp, Zfp568, Snx18, Ier2, Nrip1, Ifih1, Frmd8, Ikzf5, Mest, Sema4a, Smad7, Scamp4, R3hdm2, Upp1, Myo10, Elapor1, Myo1c, Odc1, Dapk2, Dop1b, Crb3, Mmd2,
Myadm, Dym, Vcl, Sorbs2, Gjd3, Gstz1, Tent5a, Nubpl, Map3k6, Ubr2, Bloc1s2, Mmp14, Fev, Pde4dip, Nudt16, Tmem184b, Rfx1, Slc39a10, Med4, Copg2, Ccno, Gucy1b2, Rnd2, Mtmr7, Mettl9,
Crcp, Ghitm, Itgb2, Ankrd40, Mims2, Cyp2j3, Pvr, Tyk2, Siah1, Rgs3, Kti12, Ncapd2, Bnip3, Isoc2b, Eif3a, Phf14, Bbc3, Pdlim1, Decr2, Ppa2, Mtf1, Gclc, Actn1, Aatf, Bhlhe40,
Nherf1, Usp47, Arglu1, Aldh6a1, Maob, Lrrfip2, Rnf167, Rnase12, St8sia3, Nupr2, Polr1a, Tsc22d1, Kat14, Adora2a, Srek1, Shf, Cttnbp2nl, Chdh, Rela, Ciao2b, Svil, Sec63, Vmac, Cd44, C10h5orf15,
Nol12, Ppih, Aasdhppt, Camk2d, C13h1orf115, Mcl1, Fat1, P4ha2, Nagk, Acsm5, PRSS43, Ncoa6, Rpf2, Czib, Rrp15, Nipsnap1, Lrrc40, Cobll1, C4h2orf68, LOC102552343, Lmf1, Snx14, Nob1, Hirip3, Fsd1l,
Slc25a23, Afmid, Eeig2, Tbrg4, Adpgk, Mybbp1a, Sin3a, Ajuba, Tomm20, Ica1, Fggy, Isg20, Plxna2, Map4k4, Vcf2, Nudt22, Sergef, Urb1, Nudt16l1, Rnf213, Hspa4l, CBM2, Cxadr, Fam149a, Dynll2,
RGD1308143, Arid4b, Lysmd3, Zfp90, Unc5cl, Eogt, Mcrip2, Isoc2a, Mxi1, Fam174c, Zfp846, Vim, Oasl2, Stxbp6, Krt87, Stimate, Vamp7, Bola1, Prcd, Kcnh1, Lsr, Gphra, Myorg, Cdo1, Nr1d2,
Tent4a, Hspa13, Pex19, Ireb2, Rxra, Fam13c, Zfp612, Zfp654, Pfn1, Sorl1, Agl, Dusp8, Cetn2, Fxyd6, Rnaseh2a, Acot13, Phf7, Rac2, Zc3h15, Gprc5a, Dpp8, Gpt2, Arhgdia, Polb, Arap1,
Btc, Cyp26a1, Amt, Pmm1, C3h11orf96, Gsta3, Rab3gap2, Slc12a4, Rab6a, Eif3g, Ablim1, Krr1, LOC102550824, Bcl2l1, Dennd2c, Usp38, Trim27, Nadk2, Rfx7, Epn1, Pcgf1, Alad, Pcgf6, Zhx1, Plekhm2,
Tysnd1, LOC102551211, Dnajc24, Tgm1, Tut4, C7h19orf25, Smim1, Riok3, Rasgef1b, Msn, Plbd2, Kitlg, Rad18, Tyrobp, Srd5a1, Osbpl9, Pak2, Xrcc6, Mmut, Polr1f, Tmem87b, Ccng2, Sync, Slco1b2, LOC102554630,
Map7, Rfc1, Frat2, Coq8a, Mrm3, Aspdh, Arl6ip1, Pfkp, Krt18, Ktn1, Thumpd3, Cdc50b, Ccr1, Ddx21, Mipep, Limch1, Iars1, Csf2rb, Anpep, Rasl11b, Hps4, Stt3a, Lix1l, Tnfrsf12a, Pank3,
Neurl3, Tet2, Rad52, Nxpe2, E2f5, Pabpn1, Dapk1, Rnf170, Bcl2l11, Bdp1, Zmym5, Fbxo6, Xkr8, Hs2st1, Usp2, Cd9, Mrps18c, Ociad2, Zfp664, Bscl2, Ttc7b, Coq10a, Trmt6, Cyp2a2, Mcm5,
Tcf20, Rragc, Usp43, Rrs1, Foxh1, Trim3, Cdc34, Spast, Itgav, Kdm1a, Depdc7, Slc22a4, Adamts7, Pex5, Lgals2, Tpm4, Mfsd12, Gpnmb, Vopp1, LOC134484068, Fech, Abcc3, Ctdsp2, Fbxo30, Rtn4rl2,
Lpar6, Acd, Pspc1, Klf6, Zdhhc13, Sh3bgrl2, Cdk9, St13, Tle1, Pelo, Gdf15, Atosa, Ago2, Bola2, Adap2, Pacrgl, Chpt1, Mef2d, Gck, Klhl24, Slain2, Gpd1l, Cct4, Aig1, Skil,
Trim14, Mmp19, Rhot1, Cadm1, Tnfrsf1a, Gfus, Tef, Smarca2, Meox2, Gatb, Thg1l, Arhgap22, Lrpprc, Them4, Nras, Mdm2, Lmcd1, Pcsk6, Cbr4, Sirpa, Strn3, Fmnl2, Ankrd49, Rasl10a, Sdad1,
Rbmxl1, Zfyve16, Bclaf3, Kctd6, C8h11orf65, Pter, Klf15, Slc30a10, Ccl4, Sox6, Ppp1r3b, Bbs9, Naa15, Tcf7l2, Wfdc21, H6pd, Stt3b, Atp2a2, Ltv1, Cyp4v3, Nfe2l2, Cdh17, Ywhaq-ps1, Adh1c, Hip1r,
Zmat1, Thnsl1, Myo5b, Timeless, Pcgf5, Add3, Grk2, Tmem168, Farp1, Mims1, Rnf4, Hbegf, Hsd17b13, Tcp11l2, Gphn, Pdgfra, Asb5, Zfp622, Mob3a, Zfp143, Ppp2r5e, S100a6, Olr1, Mafb, Abat,
Dusp1, Cdk5rap3, Fgfr3, Xrcc1, F11r, Lyrm1, Hmbs, Snapc4, Pdcd11, Nsun4, Olr59, Rras2, Ets2, Igsf5, Lpl, LOC102547700, Aldh5a1, Rps6ka3, Vars2, Clasp1, Acsbg1, Ctla2a, Ca14, Nlrx1, Tmem230,
Trpm7, Lims2, Arl6ip5, Bbox1, Rrp9, Paip2, Rpa3, Rab3a, Kmt5a, Hdhd3, Tmem120a, Glyatl2, Mettl15, Ctnnal1, Abhd1, Cry2, Rhbdf2, Tmem203, Rdx, Pla2g2d, Nostrin, Hmox1, Arhgef28, Kif22, Zbtb10,
Pex13, Mrpl39, Ccdc167, Zfp385a, Pgam5, Pdrg1, Nab1, Ptrh1, Crybg2, Idi1, Trak2, Cryl1, Oxld1, Fdx2, Gas2, Myo1b, Pmp22, Cry1, Mlec, Cidea, Wdr12, Kcnk5, Tmem147, Arhgap1, Slc5a3,
U2af1, Hyou1, Retreg1, Jrk, Trip12, Tlnrd1, Prpf39, Isy1, Amy1, Cep170, Msh2, Tdrd3, Sumf2, Klc4, Syde1, St3gal1, Tnip2, Oplah, LOC100910286, Crem, Dlgap1, Minpp1, Eif4e2, Emp1, Spryd3,
Baz1a, Klf3, Trio, Fem1c, Zranb2, Baz1b, Sirt4, Snap29, Far1, Fh, Myl12a, Alkbh7, N4bp2, Tor1b, G3bp1, Tceal8, Nfya, Hebp2, Rnps1, Znrf2, Rhoc, Gart, Msrb1, Zfp455l1, LOC100909675,
Nop9, ZNF638, Timm8a1, Ddx18, Lce3d, Fndc3a, Zfp407, Pabpc4, St14, Pea15, Rabggtb, Sardh, Agfg1, Tmod3, Atg13, Als2cl, Cd48, Sh3gl3, Relb, Slco1a4, Mafk, Rock2, Ccl3, Sptlc2, Zfp467,
Plxna1

Gene list: 9hr colchicine
